Set: SEZ6
Species: Homo sapiens
Database: Harmonizome dataset CM4AI KOLF21J CRISPRi Gene Perturbation Atlas
Description: seizure related 6 homolog (mouse).  (NCBI Entrez Gene Database, 124925)
Set type: gene perturbation
Association: gene-gene perturbation associations by differential expression of gene A following perturbation of gene B
Measurement: gene expression by RNA-seq

Increased expression (287):
KLHL34, MUC1, DCAF4L1, NOXO1, HORMAD2, ERN2, SLC25A45, SLC22A13, SLC16A8, C6orf58, SULT1A3, XCL1, OLFM4, GABRA2, RSPH6A, SLC46A3, NDRG1, HRH4, ZNF285, CD274, CFAP74, INHBC, CD96, MYBPHL, TXLNB,
SLC6A1, NPAP1, MS4A4A, SCN2B, TNFSF10, PECAM1, C11orf87, GMNC, LRRIQ1, LONRF2, S100A1, STOML1, ACOT12, GALR3, CPLX1, HMX2, DNAAF3, MAS1, RPH3A, NWD2, IFI6, KYNU, CXCL1, TRPV2, DRP2,
GNAT3, TMEM217, SHISA7, RGPD1, KCNIP3, SMIM5, TTPA, TTLL2, CRIP1, PHYHIPL, TIE1, MAP3K6, RPS21-DT, TLE7, NFIX, GBP4, FKBP2, CLDN16, PNLIPRP2, RHCE, DNAAF1, TBC1D3L, SLC2A7, ACSL5, TMEM40,
ASB4, ACP3, CFAP65, SPMIP3, H2BK1, FYB2, MINDY4B, CFAP107, TAFA1, ELOA2, CFAP100, TAFA3, MINAR1, ANKRD40CL, TBXT, MYOCOS, FCMR, KHDC1L, F5, CKM, AXDND1, FAM78A, TNFRSF19, TRIM60, PTPRH,
PRB4, POMC, KIF1C-AS1, CAPN11, ZNF436, TMEM229B, CPED1, TMEM235, TMEM233, MROH5, TUBA4B, NPIPB8, OR10AG1, SPAG4, PIWIL3, C6orf118, KCNT1, C1QTNF1, SCIMP, MYH13, IL5, KCNAB3, MEP1B, NR4A3, UBXN10,
C17orf107, NACA2, CCDC159, HK3, CTF1, CCL25, KCNK7, AKR1B15, ARHGAP24, PAG1, CHIT1, SPEF2, GDPD3, SCNN1D, CALML5, AMN, HSPB2, CRYBA1, CMTM5, C3orf62, ITGB3, IGFBP1, PCDH17, KISS1, UGT2B15,
LRRIQ3, FAM163A, SLC7A9, WFDC6, SPO11, TMEM204, C2CD4D, CLEC4D, MCCD1, CYP2A6, DGCR6, DKKL1, OPRK1, CHI3L2, DYDC1, HSD17B13, LYL1, DQX1, DPRX, S100Z, TRIM50, SUN3, LHX1, IL17D, GGN,
EFEMP2, PPP1R3G, PADI3, INSL3, SLX1A, ADAP1, TEX36, SLC34A2, PSMA8, OR14A2, NUDT22, CITED1, FGF6, CFB, DHRS2, SSX3, PLA2G5, MAGOHB, OTP, ADCY4, ESPNL, KCNA7, VWC2L, KCNH3, GRAP2,
LAMP5, IFI35, BCL2L15, MMP3, SLITRK3, KCNJ10, FADS6, LHX2, PSORS1C2, PLGLB1, PFN4, ABCD1, CAMK2A, ANKDD1B, PIK3R6, LGALS14, IPO13, CYB561D2, MRTO4, NEK6, ENPEP, EIF4E2, RDH12, C1orf167, ADAMTS2,
LRFN4, MCL1, SFRP1, FHAD1, ELAPOR2, ZNF823, CYP2C18, PDLIM1, COMMD5, BLOC1S2, NTN1, TMEM248, SUPT16H, SOHLH2, TUBGCP5, PTGES3L, DDIT4, XPNPEP1, DUT, HAGH, ZNG1F, ASRGL1, HAUS5, PLOD3, IKBKE,
SEC61G, NIPSNAP2, DCTN2, COMMD7, TRIP11, TES, TIMM10B, PKN3, NEK10, SLC25A30, TRIM71, ADH4, LRRC37A, APOLD1, RND1, PPARG, KREMEN2, CADM3, SPN, NPR2, MFAP3L, MAP3K1, GRB10, SLC22A5, PDGFA,
DYNC2I2, UGT3A2, AQR, SPATA2, TBC1D5, DYRK4, F11R, REPIN1, RNF111, FREM2, PTPN14, PSMB10

Decreased expression (127):
- RBM46 (RNA binding motif protein 46)
- DHDDS (dehydrodolichyl diphosphate synthase subunit)
- DTX4 (deltex E3 ubiquitin ligase 4)
- MAN2B2 (mannosidase alpha class 2B member 2)
- AFAP1L1 (actin filament associated protein 1 like 1)
- P2RY12 (purinergic receptor P2Y12)
- HIGD1B (HIG1 hypoxia inducible domain family member 1B)
- DDTL (D-dopachrome tautomerase like)
- FKBP7 (FKBP prolyl isomerase 7)
- HCFC2 (host cell factor C2)
- CHST14 (carbohydrate sulfotransferase 14)
- TTC6 (tetratricopeptide repeat domain 6)
- VAMP3 (vesicle associated membrane protein 3)
- CD58 (CD58 molecule)
- POMGNT1 (protein O-linked mannose N-acetylglucosaminyltransferase 1 (beta 1,2-))
- ATG4A (autophagy related 4A cysteine peptidase)
- PLK5 (polo like kinase 5 (inactive))
- CNTN2 (contactin 2)
- PROM2 (prominin 2)
- IL23A (interleukin 23 subunit alpha)
- CLCN1 (chloride voltage-gated channel 1)
- SMCO2 (single-pass membrane protein with coiled-coil domains 2)
- PSD4 (pleckstrin and Sec7 domain containing 4)
- DKK2 (dickkopf Wnt signaling pathway inhibitor 2)
- SS18L2 (SS18 like 2)
- PRSS35 (serine protease 35)
- CR1 (complement C3b/C4b receptor 1 (Knops blood group))
- BAAT (bile acid-CoA:amino acid N-acyltransferase)
- MISP3 (MISP family member 3)
- ACSL6 (acyl-CoA synthetase long chain family member 6)
- MYL11 (myosin light chain 11)
- PRR19 (proline rich 19)
- GHRHR (growth hormone releasing hormone receptor)
- ZNF575 (zinc finger protein 575)
- LCAT (lecithin-cholesterol acyltransferase)
- KLHL31 (kelch like family member 31)
- COL7A1 (collagen type VII alpha 1 chain)
- ADRB2 (adrenoceptor beta 2)
- CCDC68 (coiled-coil domain containing 68)
- MTTP (microsomal triglyceride transfer protein)
- SEPTIN5 (septin 5)
- ANGPTL7 (angiopoietin like 7)
- HSPB8 (heat shock protein family B (small) member 8)
- FITM2 (fat storage inducing transmembrane protein 2)
- PLAC8 (placenta associated 8)
- GABRQ (gamma-aminobutyric acid type A receptor subunit theta)
- FNDC1 (fibronectin type III domain containing 1)
- TFAP2E (transcription factor AP-2 epsilon)
- CRYBB1 (crystallin beta B1)
- CAPN3 (calpain 3)
- KCNF1 (potassium voltage-gated channel modifier subfamily F member 1)
- CCDC183 (coiled-coil domain containing 183)
- LRRC39 (leucine rich repeat containing 39)
- OTOGL (otogelin like)
- SLC71A2 (solute carrier family 71 member 2)
- HAP1 (huntingtin associated protein 1)
- UHRF2 (ubiquitin like with PHD and ring finger domains 2)
- CSNK1G1 (casein kinase 1 gamma 1)
- SLC24A1 (solute carrier family 24 member 1)
- FBXL16 (F-box and leucine rich repeat protein 16)
- CTU2 (cytosolic thiouridylase subunit 2)
- FBXL14 (F-box and leucine rich repeat protein 14)
- NPAS2 (neuronal PAS domain protein 2)
- PACRG (parkin coregulated)
- LRRC51 (leucine rich repeat containing 51)
- FUT1 (fucosyltransferase 1 (H blood group))
- ESYT3 (extended synaptotagmin 3)
- TOP1MT (DNA topoisomerase I mitochondrial)
- ZDHHC19 (zDHHC palmitoyltransferase 19)
- DNAH6 (dynein axonemal heavy chain 6)
- SPTLC3 (serine palmitoyltransferase long chain base subunit 3)
- ABHD14B (abhydrolase domain containing 14B)
- PPM1K (protein phosphatase, Mg2+/Mn2+ dependent 1K)
- RNASEK (ribonuclease K)
- SCN11A (sodium voltage-gated channel alpha subunit 11)
- ABR (ABR activator of RhoGEF and GTPase)
- SPRY1 (sprouty RTK signaling antagonist 1)
- LZTS3 (leucine zipper tumor suppressor family member 3)
- ATL1 (atlastin GTPase 1)
- INSIG2 (insulin induced gene 2)
- CPNE2 (copine 2)
- GOLM2 (golgi membrane protein 2)
- CELSR1 (cadherin EGF LAG seven-pass G-type receptor 1)
- PRR16 (proline rich 16)
- PMP22 (peripheral myelin protein 22)
- PLCL1 (phospholipase C like 1 (inactive))
- CARNMT1 (carnosine N-methyltransferase 1)
- PPP1R13L (protein phosphatase 1 regulatory subunit 13 like)
- GJB7 (gap junction protein beta 7)
- FIRRM (FIGNL1 interacting regulator of recombination and mitosis)
- PLEKHA4 (pleckstrin homology domain containing A4)
- CYB5A (cytochrome b5 type A)
- MAN1A2 (mannosidase alpha class 1A member 2)
- IRAG1 (inositol 1,4,5-triphosphate receptor associated 1)
- AIP (AHR interacting HSP90 co-chaperone)
- CHD3 (chromodomain helicase DNA binding protein 3)
- KLK13 (kallikrein related peptidase 13)
- NAA80 (N-alpha-acetyltransferase 80, NatH catalytic subunit)
- MDH1B (malate dehydrogenase 1B)
- CFAP58 (cilia and flagella associated protein 58)
- TTBK2 (tau tubulin kinase 2)
- VAPB (VAMP associated protein B and C)
- VAMP4 (vesicle associated membrane protein 4)
- ZNG1B (Zn regulated GTPase metalloprotein activator 1B)
- MRPS30 (mitochondrial ribosomal protein S30)
- PRICKLE2 (prickle planar cell polarity protein 2)
- APOL2 (apolipoprotein L2)
- E2F8 (E2F transcription factor 8)
- ATP2A2 (ATPase sarcoplasmic/endoplasmic reticulum Ca2+ transporting 2)
- ZNF761 (zinc finger protein 761)
- MARCHF6 (membrane associated ring-CH-type finger 6)
- SRPK1 (SRSF protein kinase 1)
- ZC4H2 (zinc finger C4H2-type containing)
- NDUFA11 (NADH:ubiquinone oxidoreductase subunit A11)
- AP2A1 (adaptor related protein complex 2 subunit alpha 1)
- SRA1 (steroid receptor RNA activator 1)
- SAT2 (spermidine/spermine N1-acetyltransferase family member 2)
- BNIP3 (BCL2 interacting protein 3)
- RALBP1 (ralA binding protein 1)
- TUBB4A (tubulin beta 4A class IVa)
- PLCB1 (phospholipase C beta 1)
- ERI1 (exoribonuclease 1)
- CILK1 (ciliogenesis associated kinase 1)
- PARM1 (prostate androgen-regulated mucin-like protein 1)
- CHPF2 (chondroitin polymerizing factor 2)
- KRT10 (keratin 10)
- CYB5D1 (cytochrome b5 domain containing 1)
